Organism: Rattus norvegicus
Source: Enrichr library DrugMatrix
Set type: genes differentially expressed in rat or human cells and tissues after a compound
Resource: https://ntp.niehs.nih.gov/drugmatrix/

Up-regulated or higher (281):
Tpt1, S100a13, Psmb4, Rbbp7, Dnpep, Park7, Gpr21, Stard10, Cdipt, Khk, Gstp1, Slc25a25, Fbxw5, Tns1, Oplah, Atp5f1a, Rnf128, Plpp2, Col6a3, Tmem204, Ptgr1, Dusp11, Ldhal1, Mrps23, Spats2,
Cuta, Uqcc2, Mif, Igfbp5, Rps8, Hand1, Anapc5, Mbd3, Gpx2, Rbpms2, Bnip3l, Serbp1, Stt3b, Nrep, Dync1i2, Rnaset2, Diaph1, Zfp36l1, Plbd2, Mpnd, Rps11, Rnpep, Cd74, Hypk, Exosc5,
Ankrd10, Add3, Xylb, Tsc22d4, Eef1b2, Ptpa, Tfam, Ndufs7, Pitpnm1, Vdac3, Gadd45gip1, Mtarc2, Baz1b, Ldha, Sdhb, Rps15, Lamtor2, Itpa, Atp1b1, Rbbp6, Kcna2, Ren, Stn1, Eif3g, Nek9,
Rps3a, Ezr, Spp2, Son, Abcc4, Rpl23, Tprg1l, Akr7a3, Tln1, Tspan3, Rps10, Pck1, Acaa1b, Wfdc2, Secisbp2l, Atp6v0b, Sars1, Cul3, Nisch, Pbld1, Mrps35, Glod5, Hadh, Eif5, Tacr1,
Lcn2, Fcgrt, Jak3, Laptm4b, Sptlc1, S100a16, Nme2, Ap2m1, Mmp2, Rps6, Abcb6, Decr1, Pmpca, Psme1, Sumo3, Tmem134, Pmvk, Nptxr, Sparc, Cops9, C5h1orf210, Txnip, Eef2, Ltap1, Xpo7,
Clcnka, Immt, Trappc5, Pecr, Fxyd2, Hnrnpm, Ttc1, Ccng1, Rnf10, Glul, Tgm2, Taldo1, Ppp1r1a, Nfib, Nlgn2, Rps19, Cic, Tmem205, Emc10, Pts, Rack1, Uba2, C7h8orf82, Rnps1, Ssr2,
Ankmy2, Sf3b2, Tsen34, Mrps30, Ugdh, Wdr18, RGD1561181, Dis3l, Cggbp1, Ncoa1, Mrpl30, Vim, Ankrd13c, Mxd4, Urod, Tubb4b, RGD1563521, Ndufa5, Thap3, Pfdn1, Akr1a1, Use1, Rbis, Rfc1, Rpl32,
Akr1b15, Kifap3, Rpl39, Sdf4, Hspa8, Rnls, Capg, Psmb7, Mrps7, Gbe1, Nomo1, Slc17a5, Gpx3, Rps20, Hip1, Tgoln2, C13h1orf115, Mrpl16, Etf1, Rpp14, Tmem147, Pyroxd2, Cops6, Mrpl28, Pfdn5,
Ythdf1, Zfand6, Fam20c, Rtl8a, Cib1, Txn1, Adnp, Rpsa, Gga3, Acaa2, Rpl12, Afg3l2, Zfp219, Tagln2, Ube2z, Entpd4, Spp1, Slc25a30, Comtd1, Msl2, Haus7, Glyatl2, Dalrd3, Stmn1, Mpp1,
Psmd4, Flna, Lrpprc, Cln6, Gstm1, Naxd, Pabir1, Cops4, Slc22a18, Pcbp4, Esd, Psenen, Nit1, Larp4b, Mfn2, Gsta2, RGD1564906, Dnajc9, Mrps5, Pcolce, Yipf1, Fuca1, Gars1, Fahd2a, Tarbp2,
Rpl10a, Triobp, Ndufa3, Cisd3, Septin4, Depp1, Cdhr5, Pgcka1, Hmgn1, Cryz, Fgf9, Tob2, Grhpr, Pacc1, Cxxc5, Med25, Ninj1, Ptdss1, Maged2, Eif3h, Arl2bp, Cdk1, Atp2b1, Ubl3, Hk1,
Msrb1, Fam98a, Popdc2, Akap17a, Adora3, Rpl29

Down-regulated or lower (319):
Aadat, Abhd14b, Acad8, Acadm, Acat1, Acox1, Acsl3, Acsm2, Acss2, Acta2, Acy1, Adi1, Auh, Agxt2, Ahcy, Ak3, Aldh3a2, Aldh6a1, Amacr, Anp32e, Anxa5, Apcs, Apoo, Arf4, Arid2,
Aspa, Atad1, Atp1b3, Atp5f1c, Atp5mc1, Atp5mc2, Atp5mc3, Atp5pb, Atp5po, Atp6ap2, Atp6v1c1, Babam2, Bckdk, Bkgd, Bola3, Bpnt1, Bri3, Bsg, Bzw1, C18h18orf32, Ca2, Calb1, Calm2, Canx, Cbr4,
Ccdc12, Ccdc47, Ccn2, Ccni, Cd48, Cdc42, Cdh1, Cdo1, Cela1, Cept1, Ces1c, Chd1l, Chpt1, Ciao2a, Ciapin1, Cisd1, Cltc, Cltrn, Clybl, Cndp1, Coa5, Col4a5, Comt, Cox14, Cox17,
Cox5a, Cox7b, Cp, Cpeb4, Cpq, Crtap, Cs, Cstb, Ctbp1, Cth, Ctsc, Ctsh, Cyb5a, Cycs, Cyp2e1, Cyp4a8, Dars1, Dcxr, Ddc, Defb1, Degs1, Dek, Dhtkd1, Dio1, Dlat,
Dpp4, Dram2, Dstn, Dus1l, Dusp7, Dynll1, Echs1, Eci3, Egf, Enpep, Epcam, Faap24, Fah, Fahd1, Fbp1, Fbxl5, Fh, Fmc1, Fmo3, Fth1, G6pc1, Galnt11, Gatm, Gclc, Gclm,
Gdi2, Gfm1, Ggh, Gk, Glrx3, Gnai3, Gnpnat1, Gprc5c, Gsta3, Gstt3, Gucy1b2, H1f0, Hadhb, Hao2, Hibadh, Higd2a, Hipk1, HIST1H4B, Hmgb1, Hnmt, Hnrnpf, Hoga1, Hpn, Hprt1, Hsbp1,
Hspe1, Htra1, Iah1, Idh3g, Igfbp3, Igsf11, Inmt, Itgb1, Ivns1abp, Kdelr1, Kiaa1191, Pnp, Lactb2, Lamp1, Lamp2, Lamtor1, Lamtor3, Ldhb, LOC103690178, LOC302085, LOC690109, Lrp2, Lrpap1, Lypla1, Map4k3,
Mat2b, Mccc1, Mcee, Me1, Mesd, Minpp1, Mpc1, Mrfap1, Mrpl53, Msmo1, Mtch2, Nat8f3, Ndrg1, Ndufb10, Ndufb11, Ndufb8, Necap1, Nedd4, Nek7, Nit2, Nlrp6, Npm1, Nptn, Nsmce2, Nudt4,
Odc1, Olfml1, Ostf1, P4hb, Pah, Pawr, Pcbp1, Pcca, Pccb, Pdcd6, Pdcd6ip, Pdia3, Pdzk1ip1, Pgam1, Pgk1, Pgrmc1, Phpt1, Picalm, Plaat3, Plac8, Plau, Plekhb2, Pnrc1, Pnrc2, Ppm1b,
Ppp1cb, Ppp1cc, Ppp2ca, Ppp2r1b, Prdx1, Psma1, Psph, Ptger3, Rab11a, Rab29, Rab5a, Rarres2, Retsat, Rfk, RGD1565157, RGD1565889, Rheb, Rhoa, Rida, Rmnd5a, Rnf5, Rpl10, Rpl6, Rps17, Rraga,
RT1-Da, S100a1, Sar1b, Sc5d, Sdcbp, Sdhd, Selenof, Selenop, Septin2, Serp1, Serping1, Slc16a1, Slc19a1, Slc22a2, Slc25a3, Slc27a2, Slc37a4, Slc38a2, Slc3a1, Slc4a4, Slc7a12, Slc7a7, Slc7a9, Slco1a1, Smim7,
Snx2, Snx3, Snx5, Snx6, Sod1, Sorbs1, Spag9, Sparcl1, Spcs3, Sptbn1, Srsf11, Srsf5, Stau1, Stmp1, Suclg1, Sult1c2a, Swi5, Tceal9, Tcp1, Tff3, Thnsl2, Timm17a, Timm23, Timm8a1, Tm9sf2,
Tmbim6, Tmed2, Tmem126a, Tmem14c, Tmem256, Tmlhe, Tpcn1, Tpm4, Tprkb, Tram1, Tsc22d1, Tst, Ubqln1, UGT1A6, Umod, Uqcrc2, Uso1, Vdac2, Vps29

Gene set: Enalapril-1500 mg/kg in CMC-Rat-Kidney-1d
